Organism: Rattus norvegicus
Source: Enrichr library DrugMatrix
Set type: genes differentially expressed in rat or human cells and tissues after a compound
Resource: https://ntp.niehs.nih.gov/drugmatrix/

Up-regulated or higher (299):
Nap1l4, Phb2, Hck, Sdf2l1, Nfe2l2, Cert1, Tpm4, Rtl8a, Tubb5, Rpp30, Tes, Degs1, Rab29, Tln1, Pglyrp1, Trir, Lgals3bp, Slc38a2, Eif5, Tardbp, Ppm1b, Psmc4, Tmem43, Slc25a3, Rnf7,
Armc8, Serp1, Tubb4b, Fbh1, Pfdn1, Mrps12, Myo9b, Fermt3, Uqcrc2, Cdk19, Cstb, Psmd3, Nkg7, Larp7, Anapc5, Hspe1, Rhog, RGD1563521, P4hb, Fbxw11, Ahcy, Slc25a36, Nipsnap3a, Rab11b, Stt3b,
Cyp7a1, Septin1, Nucks1, Ndufb11, Grk2, Psma1, Gda, Lbr, Alox15, S100a4, Clp1, Fmnl1, Rassf5, Taldo1, Stk10, Ppp1ca, S100a9, Lig1, Vps29, Csrp1, Fcna, Myo1g, Ceacam1, Map2k1, Cox5a,
Rfx7, Hprt1, Selenow, Rasa3, Pfdn5, Ubqln1, Atp5mc2, Dek, Marcks, Tuba1b, Lyar, Fbxl5, Adgre5, Rbpms2, Il16, Ppp2r1b, Pik3cd, Mrfap1, Dock8, Wdr1, Gspt1, Unc119, Snw1, Cops9, Ldha,
Prg2, Eif2s1, Raly, Plac8, Arhgdib, Flna, Copb2, Ctla2a, Trappc2, Psma4, Lcn2, Trim28, Copa, Ssr2, Psmb10, Prdx1, Sft2d1, Atp1b3, Marchf6, Ppp1r9b, Lsm14a, Pnp, Pdia3, Skap2, Puf60,
Eif2s2, Pole4, Hmox1, Cd63, RT1-Da, Git2, Plrg1, Cma1, Mob1a, Txn1, Rpl10a, Ly86, Ppm1a, Septin5, Hspa8, Serf2, Tagln2, Wipf1, Pias1, Oxsr1, Npy, Eif3g, Itpa, Srsf5, Hmgb2,
Dnpep, Srm, Srgn, Hfe, Arl5c, Hnrnpa1, Tmem256, Scoc, Rpl39, Slc40a1, Pcna, Hp, Cggbp1, Anxa1, Hmgn1, Tcp1, Cxcl12, C1qa, Cycs, Serbp1, Swi5, Kansl2, Ptpn18, Vsir, Ppa1,
Uhrf2, Brd2, Ccdc47, Rpsa, Trrap, Sf3b2, Rab27a, F5, Exosc7, Srsf11, Fcnb, Klf7, Prpsap2, Ndufb10, Atp6v1c1, Cdc42, Atp6ap2, Cd48, Selenop, Stap1, Hopx, Rpl10, Arap1, Rack1, Cln6,
Btf3, Atp5mc3, Limd2, Lsp1, Atp5pb, LOC120101643, Ndufs7, Arf4, Azi2, Uso1, Oser1, Cbfb, Msrb1, Gdi2, Olig1, Pnrc2, Rps20, Canx, Irf1, Alox5ap, Ddx6, Cmtm7, Npm1, Cpne3, Fgf9,
Rnf10, Uba2, Pgls, Smim14, Ak3, Ttyh3, Rps19, Bst1, Micos10, Pgk1, Nedd4, Cd74, Hipk1, Diaph1, Tram1, Coa5, Cnot7, Ttc1, Apeh, LOC685548, Inpp5b, Cd37, Rab5if, Rpl12, Tmpo,
Mrps23, Nudt21, Ube2b, Ipo7, RGD1561181, Dstn, Dctn5, Dpp7, Ppif, Sub1, Tmem50a, Sephs1, Col4a1, Lage3, Cotl1, Lilrb4, Cbln2, Snx5, Cdc50a, Hacd2, Ddx1, Rps10, Cs, Tmem14c, Ywhah,
Cul3, Ccl6, Ldhal1, Rac1, Mybl2, Pttg1ip, Atp5f1c, Ppp1cc, Igfbp5, Dnmt1, Stk38, Psmc2, Ppp2ca, Gpnmb, Selenof, Myh9, Bsg, Abi1, Ap1s2, Atp5f1d, Cnot8, Idh3g, Tspan3, Akr1a1

Down-regulated or lower (301):
Abcb6, Acly, Adam15, Adora3, Akap17a, Akt2, Alad, Alas2, Als2cl, Amfr, Ankrd13c, Anp32e, Ap2m1, Arhgap21, Arl4a, Arl6ip5, Arrb2, Asb6, Asb8, Atg12, Atosb, Atp5f1a, Atp5mc1, Atp5mf, Atp6v0b,
Baat, Bach1, Banf1, Bcas2, Blk, Bnip3l, Bpgm, Brd7, Btg2, C1qb, C1qbp, Ca2, Capn15, Carhsp1, Casp2, Ccni, Cdc25b, Cdca4, Cdca8, Cdk11bl1, Cdkn2c, Cdr2, Cdv3l1, Cenpt, Cep85,
Cfap20, Chd3, Chmp2b, Chst10, Churc1, Cic, Cirsr, Cks2, Clec4a3, Clta, Cltc, Cnn2, Cops4, Cox18, Cox7b, Coxfa4l3, Cr1l, Ctsh, Dapk1, Dazap1, Dhrs1, Dhrs11, Dlgap5, Dut, Dynll1,
Eef1e1, Eef1g, Ehd1, Eif3h, Emb, Emc6, Eri1, Ewsr1, Exoc3l4, Faap24, Fam111a, Fam117a, Fam120a, Fam174a, Fam89b, Fbxo7, Fech, Foxa3, Fth1, Furin, Gata1, Gclm, Ghdc, Glmp, Glod5,
Glul, Gmfg, Gpcpd1, Gripap1, Grn, Gss, Gsta2, Guk1, H1f0, H2az2, Hal, Haus4, Hemgn, Hk1, Hmbs, Hmga2, Hmgb1, Hnrnpk, Hnrnpm, Hrg, Hypk, Ibsp, Ifngr1, Ifrd1, Ifrd2,
Ilk, Inhbe, Irak1, Irf9, Isca1, Itm2c, Jchain, Jmjd1c, Jtb, Kat2b, Katnbl1, Kcna2, Kcnn4, Kel, Khdc4, Khk, Lamp1, Lcp1, Lig4, LOC120102456, Lrba, Ltap1, Luc7l2, Lyl1, Lypla2,
Macroh2a1, Mag, Map2k5, Med25, Memo1, Mgat3, Mier1, Mki67, Mknk1, Mkrn1, Mmp14, Mmp2, Mpp1, Mpst, Mrpl18, Mrps5, Msl3, Mta2, Mthfd2, Ncapd2, Ncaph2, Ndel1, Ndufa3, Ndufaf3, Ndufb7,
Nedd4l, Nfe2, Nlgn2, Nme1, Nme2, Nptxr, Numa1, Nup107, Nup210, Nxt1, Orm1, Os9, Pabir1, Papss1, Pck2, Pcolce, Pcsk7, Pcyt1a, Pdlim1, Pecr, Phospho1, Pklr, Plcl2, Pld2, Ppp4r3a,
Prdx2, Prelid1, Prf1, Prph, Psme4, Ptpa, Ptpn6, Pts, Racgap1, Rai14, Ran, Rbm10, Rbm3, Rec114, Rfc1, RGD1564906, RGD1565157, Rgr, Rnf139, Rpl13a, Rpl23, Rpl29, Rpl32, Rpl35a, Rps15,
Rps17, Rps3a, Rps5, Rps6, Rps7-ps20, Rps8, Rsad2, Rsbn1, Rsl1d1, RT1-DMb, Sap18, Scn4a, Serpini2, Sert1, Shmt2, Slc16a1, Slc30a9, Slc6a18, Slc7a7, Slpi, Smad5, Smarcc1, Smco4, Smim7, Smox,
Smpd1, Snrpel1, Sod1, Sod2, Sparc, Spcs3, Spop, Ssb, Stmn1, Stmp1, Stx5, Synj1, Syvn1, Tacc3, Tacr1, Tcf19, Tcp11l2, Tfrc, Tgoln2, Thpol1, Tmbim6, Tmcc2, Tmed9, Tmem134, Tmem183a,
Tnf, Tprg1l, Tpt1, Trak2, Txnip, Ube2j2, Ube2r2, Ubqln4, Ucp2, Uqcrh, Urah, Urod, Use1, Vdac2, Vim, Vps4a, Vps51, Wapl, Xpo7, Yars1, Ybx1, Ybx3, Ypel3, Ypel4, Zc3h15-ps3,
Zfand6

Gene set: Azauridine-1500 mg/kg in CMC-Rat-Bone marrow-5d
